Gene list: Roxarsone
Species: Homo sapiens
Database: Enrichr library LINCS L1000 Chem Pert Consensus Sigs
Set type: genes differentially expressed after treatment with a drug or compound
Resource: https://maayanlab.cloud/sigcom-lincs/#/Download

Up-regulated or higher (246):
CCND2, GNAS, PDIA3, TACC1, TYRP1, SCGB1D2, ELANE, LY75, TSPAN5, LRRC15, NPR3, PNKP, PON2, EED, ALDH4A1, SLC27A2, FGFR3, SLC26A2, DCXR, ECHDC2, ZMYND8, CST6, UXS1, CCNF, SLC1A3,
BCAT2, ACSM3, POSTN, P4HB, HOPX, WIF1, STARD7, ALOX15B, CTSO, PCK1, RAB11FIP1, SFTPB, HILPDA, GUSB, SLC2A4RG, MAPK13, FASTKD5, CD74, GLO1, CSTA, CGA, TNFSF10, ALDH3B2, KRT2, YME1L1,
JCAD, CDC42, LTF, IL17RB, SCGB1A1, IRS2, KL, DNAJA3, NGRN, E2F2, MEPCE, ACOX1, KLHL27, HEATR1, IL7R, QPRT, MYBPC1, GJA1, HTATIP2, FABP7, AQP4, GATAD1, CWH43, ZNF91, DUSP2,
SCGB2A2, LAMP3, BBOX1, VTCN1, MSMB, HEPH, NPIPB3, COG7, CXCL14, NFATC4, SFTPC, IDH2, EMP2, CTSG, MYB, ZNF394, AREG, LYPD3, KLK7, KRT1, CRYBG1, CALML3, AMACR, MAP7, NPTX2,
THOC2, ECI2, PPOX, TPSB2, PXMP4, KCNJ16, TXNDC9, CHI3L1, ACAA1, NDNF, NIT2, UBE2G2, RSRP1, PLA2G7, RORA, TTC39A, CKB, SPON1, DSP, SFTPD, RPN2, TARP, PRC1, ZNF589, KRT5,
IVL, AKIRIN1, AZU1, DSG1, WFDC1, OBSL1, SLC17A3, TRIP6, MMP9, DCUN1D4, NME4, B4GALT5, ALDH8A1, SLURP1, CARD8, OLIG2, IFI27, CHL1, SPRR1B, HAL, SIRT3, NUDT4, SEMA4C, ZNF117, GPM6B,
EGF, SPINK5, SLC15A2, HPGD, PDZK1IP1, DPP8, LPL, LCE2B, SNX11, SERPINE2, HSD17B11, SORD, MAOB, VWA5A, KIF20A, CA12, MS4A3, PDZK1, CACNA1D, IGSF3, ZKSCAN1, TACSTD2, KCNJ15, ARG1, SFTPA2,
NUSAP1, FLG, CYP27B1, RCN1, ADIRF, CYP4B1, HOXC10, ABCG1, DSC1, MCM6, IL10RB, NEBL, CA2, GFAP, SLCO4A1, CDSN, DEFB1, A2M, SLC17A1, NUP85, IKZF1, PCCA, ALDH5A1, PMPCA, ACAD8,
SOSTDC1, CPM, MAMLD1, TM2D3, PTPRO, UMOD, RPS4Y1, SATB2, SCNN1B, PAPSS1, VPS16, CHN1, DIO2, GALNT11, GAL, MAPT, GPR137B, CRK, SELENOP, DNM1L, HDC, AK4, KLK5, MMP12, FST,
FGFR4, TARBP1, TIMM22, PFKL, DIRAS3, TENM4, TIMP1, LRP8, ALPK3, PSTPIP2, GSAP, LTBP1, TRAPPC3, AQP1, NEMP1, OPN3, FOXC1, MLC1, INHBA, S100A7, ABCC4

Down-regulated or lower (247):
SUPV3L1, AKR1B10, MAB21L1, MARCKS, OGN, RBM7, JCHAIN, CRISPLD2, TIMM9, PDZRN3, NMNAT2, RPP38, EEF1D, CD163, DAAM1, MID1IP1, BSCL2, TAGLN, GCH1, G0S2, NFASC, PALLD, SLCO3A1, MUC16, SHB,
CLU, OSR2, DPYSL2, CTSC, GRIA2, RGS5, SRPX, CCN1, TOMM22, MFAP5, TMEM14A, VCAN, TRAM1, MTDH, GPX2, SERPINB2, SLC39A14, RGS13, SH3TC1, PEG3, C1QB, AMIGO2, EPB41L4B, DYNLT3, SPTBN1,
DLC1, FBXO11, SNAP25, RARRES1, LARP6, GRHPR, GNA11, SAMD4A, OAT, COL6A2, ASPH, CD1D, AP1S2, LY96, IL6ST, FUT8, PLAT, HSPA8, PRPH, CALD1, KIAA0930, PLK2, GAS7, OSBPL3, OLFM4,
VAT1, PLCB4, DZIP1, KRT81, STUB1, ASS1, EIF2S3, DEFA5, PTGER2, PHLDA1, NLGN4X, GMDS, ADA2, CD27, LCK, FGL2, RAP1GAP2, NELL2, SERP1, COL14A1, RPL36AL, LMAN1, CYP2A6, CCL19, CNN1,
NDFIP1, IRS1, DNM3, TCIM, SGCE, PLXNC1, C1S, LSM7, GFPT2, C3, PLA2G2A, KLF2, IL1B, MGAT2, CLTA, L1CAM, DLK1, TPPP3, CXCL1, RGS10, EEIG1, MAFB, CD14, STOML2, MMP3,
PROM1, DHRS3, BAG2, GNG10, ABCC5, CLEC2B, CDKN3, EIF5A, RBFOX2, MRPL33, ACTB, ZNF532, UPP1, SSBP2, MAGEA6, MFSD1, CHEK2, ACKR3, HTR2B, DIPK1A, POU2AF1, EEF1A2, LRRC49, CORO1A, P2RX5,
NEFM, ZNF706, ISL1, GZMK, SYNM, PRKACB, F3, TKT, MAL, CD36, FBN2, ADM, HDAC9, AGTR1, STC1, LGALS3BP, MYLK, INPP4B, ADIPOQ, ACTG2, GEM, FZD6, FABP4, HSPH1, SFRP1,
DEPTOR, AKR1B1, PLEKHM1, STMN2, PSAP, INA, FCN1, NRIP1, RTN1, CAPN6, MAB21L2, SNAI2, IFI16, PLAC8, CDC42EP3, SERINC5, EVI2A, GULP1, CD3D, RELB, DCLK1, ALDH1A3, RGS4, RIMS3, PLPP2,
DES, CXCL12, SNAPC1, CHRNA3, ATP2A3, RRS1, CD55, ADH1B, GRK5, RNF167, SCG5, PRUNE2, MS4A6A, FSD1, MTUS1, TRPC1, IGFBP6, CCR2, RAP2B, PFKFB3, RB1CC1, UGDH, PAN2, CPB1, REG3A,
CSNK1A1, HLA-DMB, HNRNPH1, TNFRSF21, MUC5B, ERH, NECTIN3, MAGEA12, CEBPB, MAGEA3, AHNAK2, TAC1, FGF13, COL15A1, ADGRG2, PLS3, TNFRSF17, SDC1, GCNT3, SEC24D, CHGB, SPOCK1
